# CPC005 HA1E 6H-fluphenazine dihydrochloride-10.0

Organism: Homo sapiens
Source: Enrichr library LINCS L1000 Chem Pert
Set type: genes differentially expressed after treatment with a drug or compound
Resource: https://clue.io/

Up-regulated or higher (40):
- DNTTIP2 (deoxynucleotidyltransferase terminal interacting protein 2)
- MAPRE3 (microtubule associated protein RP/EB family member 3)
- NOTCH1 (notch receptor 1)
- KCNQ2 (potassium voltage-gated channel subfamily Q member 2)
- FBXO9 (F-box protein 9)
- LITAF (lipopolysaccharide induced TNF factor)
- WASHC3 (WASH complex subunit 3)
- NR0B1 (nuclear receptor subfamily 0 group B member 1)
- IGHM (immunoglobulin heavy constant mu)
- TANK (TRAF family member associated NFKB activator)
- L1CAM (L1 cell adhesion molecule)
- CEP104 (centrosomal protein 104)
- OGT (O-linked N-acetylglucosamine (GlcNAc) transferase)
- AK2 (adenylate kinase 2)
- AKAP13 (A-kinase anchoring protein 13)
- NR0B2 (nuclear receptor subfamily 0 group B member 2)
- OLFML2B (olfactomedin like 2B)
- CBLB (Cbl proto-oncogene B)
- CENPN (centromere protein N)
- THAP9 (THAP domain containing 9)
- ICOS (inducible T cell costimulator)
- TGM2 (transglutaminase 2)
- ZNF646 (zinc finger protein 646)
- FUBP1 (far upstream element binding protein 1)
- PPP1R14B (protein phosphatase 1 regulatory inhibitor subunit 14B)
- NPAS2 (neuronal PAS domain protein 2)
- EPS8L1 (EPS8 signaling adaptor L1)
- PGAM1 (phosphoglycerate mutase 1)
- CHCHD7 (coiled-coil-helix-coiled-coil-helix domain containing 7)
- PSMD10 (proteasome 26S subunit, non-ATPase 10)
- PTPN13 (protein tyrosine phosphatase non-receptor type 13)
- IL16 (interleukin 16)
- HUS1 (HUS1 checkpoint clamp component)
- GRIK1 (glutamate ionotropic receptor kainate type subunit 1)
- RETREG2 (reticulophagy regulator family member 2)
- PPID (peptidylprolyl isomerase D)
- ANKRD26 (ankyrin repeat domain 26)
- EIF4B (eukaryotic translation initiation factor 4B)
- SEC23A (SEC23 homolog A, COPII component)
- CDK5R1 (cyclin dependent kinase 5 regulatory subunit 1)

Down-regulated or lower (28):
- GYS1 (glycogen synthase 1)
- HSPA8 (heat shock protein family A (Hsp70) member 8)
- GRM1 (glutamate metabotropic receptor 1)
- CHD7 (chromodomain helicase DNA binding protein 7)
- CEP85 (centrosomal protein 85)
- FMO2 (flavin containing dimethylaniline monoxygenase 2)
- ATP2B3 (ATPase plasma membrane Ca2+ transporting 3)
- CEP135 (centrosomal protein 135)
- ATXN3 (ataxin 3)
- ASAP3 (ArfGAP with SH3 domain, ankyrin repeat and PH domain 3)
- ECEL1 (endothelin converting enzyme like 1)
- JPT2 (Jupiter microtubule associated homolog 2)
- C11orf71 (chromosome 11 open reading frame 71)
- KDM3A (lysine demethylase 3A)
- ARID5B (AT-rich interaction domain 5B)
- ELOVL5 (ELOVL fatty acid elongase 5)
- ESRRA (estrogen related receptor alpha)
- CDK10 (cyclin dependent kinase 10)
- BCLAF1 (BCL2 associated transcription factor 1)
- DYRK1B (dual specificity tyrosine phosphorylation regulated kinase 1B)
- RAB11B (RAB11B, member RAS oncogene family)
- ACSBG1 (acyl-CoA synthetase bubblegum family member 1)
- ARHGAP25 (Rho GTPase activating protein 25)
- NALF2 (NALCN channel auxiliary factor 2)
- COX5A (cytochrome c oxidase subunit 5A)
- ATP2B4 (ATPase plasma membrane Ca2+ transporting 4)
- ART3 (ADP-ribosyltransferase 3 (inactive))
- BCR (BCR activator of RhoGEF and GTPase)
